CPC006 MCF7 24H-forskolin-10.0
Homo sapiens, Enrichr library LINCS L1000 Chem Pert

Set type: genes differentially expressed after treatment with a drug or compound
Resource: https://clue.io/

Up-regulated or higher (28):
EHMT1, ENPP1, B9D2, ASAP2, FMO2, CCND2, PSRC1, ADCY9, ACTL7A, IGF2R, PXMP2, ARHGAP33, IPO7, CIB2, BTN3A2, BHLHE40, AKR1C1, RAD50, TAF1A, PROS1, ARHGAP19, AGRN, CARMIL1, CHD4, CASP6,
LDLRAP1, C6orf15, CDC14B

Down-regulated or lower (6):
- ARHGAP26 (Rho GTPase activating protein 26)
- CALM1 (calmodulin 1)
- FNDC3A (fibronectin type III domain containing 3A)
- OXCT1 (3-oxoacid CoA-transferase 1)
- PAK4 (p21 (RAC1) activated kinase 4)
- PYGL (glycogen phosphorylase L)
